Set: LJP006 PC3 24H-JW-7-24-1-3.33
Species: Homo sapiens
Database: Enrichr library LINCS L1000 Chem Pert
Set type: genes differentially expressed after treatment with a drug or compound
Resource: https://clue.io/

Up-regulated or higher (54):
- ABCC4 (ATP binding cassette subfamily C member 4 (PEL blood group))
- ALDH1A1 (aldehyde dehydrogenase 1 family member A1)
- ALDH5A1 (aldehyde dehydrogenase 5 family member A1)
- ATP6V1D (ATPase H+ transporting V1 subunit D)
- ATP8A1 (ATPase phospholipid transporting 8A1)
- BHLHE41 (basic helix-loop-helix family member e41)
- CCL5 (C-C motif chemokine ligand 5)
- CCN1 (cellular communication network factor 1)
- CCN2 (cellular communication network factor 2)
- CD59 (CD59 molecule (CD59 blood group))
- CDC50B (cell division cycle 50 P4-ATPase accessory subunit B)
- CHMP4A (charged multivesicular body protein 4A)
- CLIC5 (CLIC family member 5)
- CRISP3 (cysteine rich secretory protein 3)
- CSGALNACT1 (chondroitin sulfate N-acetylgalactosaminyltransferase 1)
- DUSP4 (dual specificity phosphatase 4)
- EFNB2 (ephrin B2)
- ETV1 (ETS variant transcription factor 1)
- FOLR1 (folate receptor alpha)
- FUCA1 (alpha-L-fucosidase 1)
- GFOD1 (Gfo/Idh/MocA-like oxidoreductase domain containing 1)
- HSD17B11 (hydroxysteroid 17-beta dehydrogenase 11)
- IGFBP2 (insulin like growth factor binding protein 2)
- KCNJ15 (potassium inwardly rectifying channel subfamily J member 15)
- KRT13 (keratin 13)
- LGALS3 (galectin 3)
- MAP7 (microtubule associated protein 7)
- MGP (matrix Gla protein)
- MT1F (metallothionein 1F)
- NOX4 (NADPH oxidase 4)
- NR1D2 (nuclear receptor subfamily 1 group D member 2)
- NUDCD3 (NudC domain containing 3)
- PBXIP1 (PBX homeobox interacting protein 1)
- PDK4 (pyruvate dehydrogenase kinase 4)
- PRKX (protein kinase cAMP-dependent X-linked catalytic subunit)
- PTCH1 (patched 1)
- PTPRN2 (protein tyrosine phosphatase receptor type N2)
- RBKS (ribokinase)
- RGL1 (ral guanine nucleotide dissociation stimulator like 1)
- S100P (S100 calcium binding protein P)
- SELENBP1 (selenium binding protein 1)
- SFRP4 (secreted frizzled related protein 4)
- SGK1 (serum/glucocorticoid regulated kinase 1)
- SLC2A10 (solute carrier family 2 member 10)
- SLC4A4 (solute carrier family 4 member 4)
- SORL1 (sortilin related receptor 1)
- ST6GALNAC2 (ST6 N-acetylgalactosaminide alpha-2,6-sialyltransferase 2)
- SULT1C2 (sulfotransferase family 1C member 2)
- TARBP1 (tRNA guanosine 2 -O-methyltransferase TARBP1)
- TENT5A (terminal nucleotidyltransferase 5A)
- TFF1 (trefoil factor 1)
- TSC22D1 (TSC22 domain family member 1)
- TSPAN8 (tetraspanin 8)
- VNN1 (vanin 1)

Down-regulated or lower (38):
PGK1 STK10 ENAH FADS1 GPI RAB4A UBE2E3 YME1L1 P4HA2 COL6A2 CAV1 TKTL1 VCAN ALDOA DDIT4 FASN CDC45 CALML3 KRT14 PIP H2AZ1 TUBB4B SFN PLOD2 EMP3
ALDOC TNC LAMC2 BIN1 KLF4 MMP12 CA12 BNIP3 TMEM45A SCD FADS2 ENO1 POSTN
